# BC-15-MR23_10uM

Organism: Homo sapiens
Source: Harmonizome dataset NIBR DRUG-seq U2OS MoA Box Gene Expression Profiles
Set type: drug perturbation
Association: gene-drug perturbation associations by differential expression of gene following drug perturbation
Measurement: gene expression by RNA-seq

Dose=10uM, Masitinib, Angiogenesis Inhibitors;FGFR3 Inhibitors;Inhibitors of Signal Transduction Pathways;KIT (C-KIT) Inhibitors targeting FGFR3, KIT (Novartis, 10074640)

Increased expression (54):
SCD DDIT4 PMEPA1 CD63 FDFT1 RPLP2 RNF145 TIMM8B KRT81 SNRPD2 KCNMA1 S100A6 TGM2 UBC TRIB3 FDPS FAU S100A11 EIF4EBP1 RPL37A SELENOW SLC2A1 HMGA1 MTLN MYEOV
RRP9 BOLA3 IER3 DHCR7 MFAP2 KRT17 S100A9 CIAO2B MYL2 NME1 S100A2 LRRC8A SRMS UPP1 UBA52 PSMA7 RPS18 SOAT2 ATOX1 CCL4 SH3D19 TMEM147 CHURC1-FNTB PHC2 FOXD1
ALPL ISG15 SNU13 KISS1

Decreased expression (6):
- RRM2 (ribonucleotide reductase regulatory subunit M2)
- DHRS2 (dehydrogenase/reductase 2)
- FTL (ferritin light chain)
- CLU (clusterin)
- MAB21L4 (mab-21 like 4)
- SRSF6 (serine and arginine rich splicing factor 6)

Link: https://pubchem.ncbi.nlm.nih.gov/compound/10074640
